Synaptic Vesicle Protein Composition PMID16269012
Homo sapiens, Enrichr library HDSigDB Human 2021

Study: PMID:16269012
Set type: gene signatures collected for Huntington's disease research
Resource: https://www.hdinhd.org/

Genes (84):
ACTB, ACTG1, ALDOA, ALDOC, ANXA5, AP2A1, AP2A2, AP2B1, AP2M1, ARF1, ARPC4, ATP1A1, ATP1A2, ATP1A3, ATP1B1, ATP6V0A1, ATP6V0D1, ATP6V1B1, ATP6V1B2, ATP6V1C1, ATP6V1D, ATP6V1E1, ATP6V1G2, CAMK2A, CLTC,
CNTN1, DNM1, DPYSL2, ENO1, GAPDH, GNAO1, GNB1, GNB2, HPCAL1, HSPA8, INA, LDHA, NEFL, NEFM, NPTN, NSF, PFKM, PKM, PPIA, RAB11A, RAB11B, RAB14, RAB1A, RAB1B, RAB1C,
RAB2B, RAB3A, RAB3B, RAB3C, RABL2A, RABL2B, RAC1, RPH3A, SEPTIN2, SEPTIN5, SEPTIN7, SLC30A3, SPTAN1, SPTBN1, STX1B, STXBP1, SV2A, SV2B, SYN1, SYN2, SYP, SYT1, SYT2, TUBA1A, TUBA1C,
TUBB, TUBB2B, TUBB3, TUBB4A, TUBB4B, VAMP2, VDAC1, VSNL1, YWHAE
